Gene list: CCRL2 knockdown 96h HCC515
Species: Homo sapiens
Database: Enrichr library L1000 Kinase and GPCR Perturbations
Set type: genes differentially expressed after knockdown, knockout, mutation or overexpression of the named gene
Resource: https://clue.io/

Up-regulated or higher (300):
GIP, NOTCH1, SPIDR, SPEF1, SNTG2, THG1L, BTC, HPS4, CBY1, CYP19A1, ADGRV1, RPS6, LAT2, OR3A2, GPR4, RPGRIP1, TNRC6B, ZNF124, EPHA1, ATP1B4, FKBP4, LGI1, HOMER2, TPM2, PCDHGA3,
TBC1D22A, CACNB4, MAEA, COPS3, ACTB, VBP1, GIPR, EPB41L5, CCDC70, SAXO6, HEPH, SARDH, GABRA5, HOXD3, PIN1P1, IQCK, TRMT44, AFAP1, LBX1, MYH2, LAMP1, ANKS1B, ST8SIA5, ATF6B, EIF1,
TGFB3, PDGFRA, UXT, INPPL1, PI15, EPM2A, XRCC4, GREB1, IKBKE, AQR, THYN1, RANBP17, GLP2R, SLC25A17, ARHGAP26, SORBS2, CCDC181, MEOX1, ACSL4, LOC100127886, NR5A1, FAAH, CSRP2, HSPB1, NFYA,
F8, MAP3K6, SH3GL2, UQCRC2, IGH, AXIN1, LRP2, PKD1P1, RUBCN, RAPSN, GDPD5, SBSPON, EPHA5, TRPC4, ZNF16, RPL21, LRRC3, ASIC2, LILRA5, PTH2R, RPL13, OR10C1, ELAC1, NPPB, HRAS,
BCAT2, TBC1D2, DIAPH3, ZMYM3, HTR7P1, HGC6.3, NCOR1, SPRYD7, MAPK4, PPARA, CD300C, JAK3, EPYC, COPB2, VENTX, HUNK, LRRC23, SIRT5, DDX4, GNG3, NME5, RPL31, KRT35, PSPN, ART1,
ECHDC3, PRSS23, TBC1D9, TSGA10, HES2, NFKB2, KANK3, SHMT1, CASP5, FAM204A, SPATA1, NOL7, POU5F1P4, SCRN1, GABARAPL1, MAGEL2, CEMP1, IRGC, FAM193A, PUDP, MAP3K3, TRIM29, PSEN1, PPID, C22orf31,
IK, FGL1, WASF2, COL17A1, HHLA2, MMRN1, IPPK, TBCA, PRKRA, PCDHA3, INSIG1, FBXL5, CACNB2, NOS1AP, CD101, POLL, ADARB2, RGS14, MIPEP, PTEN, MB, MARK4, CD22, SREK1, PRPS1,
B9D1, TTC9, NUCLEOLIN, NUDCD3, ADAM3A, FLJ20712, SLC34A2, COL8A1, LSR, COPS2, RPL30, SMG5, NEU2, GHITM, RRP12, ASIC3, ZNF613, SOX1, MAGI2, BCKDK, TUFT1, KLK14, HCG4, CCDC198, SOD2,
XPNPEP3, FAM13C, ADAP1, PIERCE1, FDPS, HRH2, SHPK, DAZL, ASCL2, TTTY2, TNXB, TUBBP5, PLA2G10, TNNI3K, CTBP2, ACSBG1, ITPKB, LOC100507397, FLII, PAWR, PATZ1, ARL3, GPC1, MRPL18, TAF4,
FSCN2, LIG3, TNNC2, ST8SIA4, RHBDL1, TEX14, RPS19, GTF3C5, TNFRSF8, C10orf95, GRIA3, MYH15, PCP4, MYT1, ACACA, FHIT, TNNI1, TKT, RNF44, SPAG11A, COQ7, DESI1, STX7, TCIRG1, CDK5R2,
RPL7A, MEX3D, ADRA1A, ADAM12, FOLR3, EIF3M, DESI2, MBD2, NDST1, CCT8, AVPR1A, E2F5, TBC1D10B, PSME2, CD37, LY6G6E, NRDE2, CDH7, KRT34, POT1, KIAA0087, RAD51, STXBP2, HPS6, SERTAD3,
LIPA, TBR1, MIA2, RERGL, PALLD, MRPL40, PYY, FRY, ZNF140, ACOXL, LARGE1, SLC1A1, HLA-DRB4, TMEM156, CALD1, PITPNA, GRIN2B, COL4A4, CHCHD3, TRDN, GPR6, PYGO1, CMKLR2, MUSK, LPA

Down-regulated or lower (300):
AKR1A1, ZNF44, POM121L9P, LRRC8E, CLN8, LTC4S, SCAP, GSN-AS1, NDST2, LPO, CBL, GUSBP3, ATXN7L1, EFS, SMPD3, SCN9A, GPR39, ZNF3, MORC3, TBC1D2B, BATF, PNLIP, ASTE1, SH2D3C, DNAJC8,
SAP30, PGS1, GZMA, HS3ST3B1, ADAM23, NPDC1, LRRC36, PGAP1, GUCY2C, ITGA10, NABP1, BEGAIN, HTR1D, NMT2, H3C8, PRPF18, RPLP0, ZNF324, BOLA1, HSD17B3, LOC647070, TIMM50, SMAGP, NFRKB, TTI2,
CAPZB, LOC730227, RGP1, GPR171, FUS, TAOK3, SEC22A, IL21, ULBP2, SHOX, RFPL3, CD44, TCL6, CCNL2, GAPDH, MRPS18B, PKIA, RFC2, ZNF365, SHC3, FIBP, IDUA, USP11, CAPN2, CUL4B,
MRPS34, DENND3, CARD10, LINC00474, PTPRS, EIF5A2, DDX49, USP47, PKN2, ZKSCAN1, AFF4, ANXA2, CBLB, GABPB1, PIGT, TFDP3, ZNF276, LINC00260, SLC25A16, ZNF562, H4C2, LINC00574, INPP1, GDNF, NPPA,
KIR2DL1, TEDC2, TPH1, GPN2, EGLN2, AGXT, SCAPER, SLC66A3, ZFR2, F2R, CCSER2, HIVEP1, KCNC3, MASP2, INPP5B, NOX1, C1orf216, CNTNAP1, KLRC4, OR12D2, CHRD, BNIP1, NFE2L3, C3orf36, MTNR1B,
SH3BGRL3, PRKAB2, RPS6KA4, IFNA21, LRP10, FAM110D, PTCD2, GORASP2, BMPR1A, CRYGC, MYBBP1A, TMEFF1, PHLDA1, PRELID3A, HHIPL2, BLTP1, DCAF1, FGF13, MUM1, FGFR1, TMEM212, CASR, PAK5, SIRT2, CNOT1,
GPR173, RESF1, MBNL3, TSC22D4, HOXC13, RRM2, CFAP70, ADAM22, SKP1, CD3G, SLC5A4, SLC15A1, SF3B3, RUFY2, ZNF212, EIF4G2, KIR3DX1, SH3BP1, SLC16A10, RABL6, RECQL4, AGRN, PYGM, LAMC3, FOXN2,
NEUROD4, LIMA1, GNB5, SGK2, VPS37A, RAB8B, ZBTB39, FAT4, ABI2, MLLT10, LHX5, COL14A1, ZNF8, PRMT7, IL2RB, FAM66D, GPR45, LNPEP, CCNP, GZMH, LMTK2, CACNA1A, YAP1, XKR8, SCRG1,
MYG1, MTHFD1, ZFHX3, JMJD7, PPIEL, HAUS5, CTC1, AURKC, PRRC2A, RSRC2, PAFAH2, B3GNT3, CD63, MED9, CRYGA, RPLP1, ROBO3, CT55, FHOD1, CXCR6, SMUG1, MAMLD1, LYZL6, LAIR2, UBQLN4,
FRK, ERC2, LOC100507009, SH2D1A, RAB38, EEF1G, RPS13, THTPA, IL11, NDUFA1, WNT1, SNX29, ATF5, HFE, SF3B2, STARD13, VIL1, ZNF574, DICER1, HIF1AN, SMOX, LIPC, GOT2, WDR77, NCDN,
MAPK13, MAGED2, APC2, RHOC, ABCD4, H4C5, FGF1, SEMA4G, NPAT, AAK1, CCNO, DLEU2, MYCNOS, JMJD1C, UCK2, NMNAT2, SEC31B, TIA1, STX1A, GTPBP3, TMEM51, PAGR1, GJA8, TEX13B, CSF2,
COIL, SLC6A4, PTOV1, CRYZL1, NGRN, GZMK, PRRC2C, MYO19, FNBP4, GCK, KIF21B, GABRG3, CLPTM1, CDO1, ATAD2B, ZNF484, KLHL21, RPL23A, PVRIG, PPFIBP1, SBF1, DNASE1L1, ARAF, MGAT4A, NDFIP1
